CPC006 VCAP 6H-ingenol 3, 20-dibenzoate-10.0
Homo sapiens, Enrichr library LINCS L1000 Chem Pert

Set type: genes differentially expressed after treatment with a drug or compound
Resource: https://clue.io/

Up-regulated or higher (207):
FAM149B1, CNPPD1, APC, PRPF18, MAPKBP1, GHRHR, ASIC2, PXMP2, BBS9, IL27RA, CALU, AURKA, PRR14L, BAIAP2, RFC2, ZBTB35, CCL5, BTBD3, C6orf15, ELAVL2, COL8A2, AK2, DHRS7, PDLIM4, DNASE1L2,
CDH10, MVB12B, OSGIN1, BTF3P11, EBLN2, HLF, AMACR, NR0B2, BCLAF1, LHCGR, CACNG5, PYY, NOX4, CRELD2, ARL4A, NR0B1, KRT5, TAFAZZIN, AGO2, PRKAR1A, CNOT3, SYK, KIF5B, EIF4E2, CACNA1G,
PRKCI, KXD1, CA4, CCND1, MLN, RNMT, AVP, BNC2, CDC40, CDC25B, NUP62, NOP14-AS1, AOC2, NOX5, PPARG, DAP, BOP1, ART1, UTP14A, ADRB3, IQGAP1, CDHR1, IFI44L, CAT, ARID5B,
GABRA4, ATXN10, CEP76, BUB1, ZNF132, CNOT8, DTNB, GGT1, DPYSL3, DPT, CLDN7, SKIC2, NABP1, FBXL6, COMT, SLC27A3, AREG, CRHR2, LFNG, ASF1B, MAIP1, EIF1B, ARHGEF4, STXBP1, ZNF768,
CBX3, ATP2B2, PUDP, ARHGEF3, DCUN1D4, FGF5, CD40, ASRGL1, XBP1, IL15, CRHR1, BEND5, CTNNAL1, CDKN2D, GULP1, PTK2B, CORIN, ABHD2, PAN2, CMPK1, CELF2, CLCNKB, ADH5, UBE2C, BCL10,
CYLD, ANK1, ANP32A, ATP2C1, NVL, GTSE1, DDIT4, CCR1, AOX1, SPAG7, HDAC6, EHD1, DIPK2B, ESR1, CD47, JPT2, AKR1C3, HCG4B, BCKDK, OGFRL1, KIAA0485, MAP2K2, BICD2, GPATCH8, ADAMTS7,
RBM15B, AQP1, VGLL4, GTF3C2, CERS4, INHBE, ITGBL1, TP53, BCAT2, AGTR2, AKT1, TMEM267, CPNE6, EGF, CHD4, ASAH1, ASMT, CASQ1, ALDH18A1, ADCY2, ARHGEF18, SORBS3, FMO2, ADM, BAG4,
ZWINT, CARMIL1, ACOT9, ATP5F1D, ITGB5, GPR137, GRID2, AGTR1, CIB2, APOOL, BRWD1, ENC1, PSMB8, IGSF9B, C5, HEMK1, TNFRSF25, CCR9, GAPDH, CYSLTR2, ALDH3A2, MTCL1, ACTB, LAMA3, CHL1,
TAF4, BHLHE40, ADARB1, ILK, HFE, EHMT1, EIF4E

Down-regulated or lower (64):
DNTT, CEP135, GLP1R, CCDC88A, TP53BP1, CCNL2, CTSE, NIBAN1, CA12, KCNC3, EPHB1, NUS1P3, GPR161, ARHGAP28, BATF, HBS1L, CTTN, CCND2, KCND3, CYP39A1, NAXD, ZNF451, PAK4, DSG2, RECK,
KIFBP, ATIC, MTERF3, EYA2, EPB41L4B, ABCD1, ABL1, TRAPPC6A, TM4SF1, CDKL3, ADK, BAX, SLCO5A1, ATP6V0A2, IFT74, ABCC6, RPAP1, CR2, ATP2A2, BABAM2, AFF1, DUSP14, ATP5MG, ZNF586, TGM2,
ANAPC5, ATXN7L1, ASF1A, ETV5, EIF3G, NMRK1, DIMT1, NOC2L, CYP2C9, COPB2, EDNRA, EFCAB14, NOTCH1, CACYBP
